# L-Phenylephrine-0.44 mg/kg in Saline-Rat-Heart-3d

Organism: Rattus norvegicus
Source: Enrichr library DrugMatrix
Set type: genes differentially expressed in rat or human cells and tissues after a compound
Resource: https://ntp.niehs.nih.gov/drugmatrix/

Up-regulated or higher (323):
Ptp4a3, Bhlhe41, Psma6, Gal, Mfap5, Hnrnpk, Ece1, Lgals3, Fkbp5, Hmgn1, Bri3, Pdk4, Cstb, Smpd1, Dram2, Abi3bp, Atic, Pmpca, Tmem256, Baiap2, Tomm22, Nr0b2, Ammecr1l, Ctbp1, Cidea,
Ddx50, Adh1c, Snx3, Entrep1, Clp1, Rheb, Thtpa, Enc1, Klc1, Arl6ip5, Atp5po, Fgl2, Hspb7, Echs1, Clk4, Sumo3, Hadhb, Tgm2, Arl8b, Psmd9, Pdlim4, Mrps7, Ndel1, Nap1l4, Slc25a4,
Gda, Dsp, Xirp1, Hnrnpa1, C1qc, Rtl8a, Tmem134, Tubb4b, Fhl1, Emc10, Mgp, LOC100125365, Bpnt1, Cyb561, Nlgn2, Banf1, Cnppd1, Laptm4b, Uqcrc2, Popdc2, Tpm2, Ppfibp1, Cs, Ankmy2, Myh11,
Mdh2, Psmd2, Rpl39, Pdlim3, Anxa1, Tle5, Cd36, Ube2f, Ndufaf8, Fitm1, Coa5, Col4a5, Ap1s2, Immt, Bag2, Fh, Tcp1, Fcf1, Sdcbp, Uba2, Itm2c, Cpt1b, Atp6ap2, Ufsp2, Ndufb11,
Pitpnb, Rpl10, Lmcd1, Plpbp, Babam2, Glod5, Tnni3k, Slu7, Gpc1, Pgk1, Tcp11l2, Arrdc2, LOC120101643, Atp5mc3, Bag3, Mypn, Lsm14a, Cdk11bl1, Sln, Amhr2, Ca14, Rab11a, Sec11a, Ddx27, Cycs,
Jup, Rps8, Ubl3, Abcb6, Hspb6, Emc2, Clybl, Anp32e, Pdp1, Bzw2, Pnpla2, Ciapin1, Rraga, Nup93, Rexo2, Jade1, Hmgn3, Cox6a2, Plcd1, Zfp330, Timm23, Ldha, Arf4, Fbxo7, Aldh3a2,
Lypla1, Gadd45a, Pola2, Hsbp1, Dhrs11, Babam1, Arl2bp, Ctsf, Tspan3, Ppp2ca, Timm10, Selenow, Fez2, Pfdn1, Rpl10a, Trappc2, Tmem65, Calm2, Sh3bgr, Ppp1cb, G3bp2, Cyp4b1, Ndufa5, Napa, Csrp3,
Trappc13, Atp5mc1, Tceal9, Dus1l, Ppp1r3c, Cox10, Retsat, Usp14, Aldh6a1, Plekha1, Actn2, Rbpms, C1qbp, Ube2l3, Tfam, Dcn, Stat3, Ldb3, Tns1, Hopx, Auh, Dab2ip, Adprhl1, Pkig, Hmox1,
Hbs1l, Timm17a, Ciao2b, Bgn, Psma1, Ube2j2, Tmed10, Rapgef5, Phb2, Rpl6, Spsb1, Rnase4, Npm1, Lypla2, Cnot10, Ivns1abp, Pyroxd2, Tnfrsf12a, Cops4, Ube2z, Acaa2, Fitm2, Ramp2, Itpa, Akr1a1,
Mrpl54, Vdac2, Sparcl1, Snw1, Pgam1, S100a1, Snrnp27, Pcca, Tmem50a, Stmp1, Nfe2l2, Vdac3, Tmem14c, Atp1b1, Alkbh3, Cd63, Mgat3, Fam53a, Bzw1, Cox8b, Mrpl28, Stradb, Dkk3, Ube2b, Rmnd5a,
Use1, Smim14, Srsf5, Akt1, Pole4, Gabarap, Sdhd, Htra1, Sesn1, Wls, Txn1, Mtch2, Ak3, LOC690109, Atp5mc2, Glul, Tsen34, Emc3, Phpt1, Rbbp7, Nploc4, Sf3b2, Wdr83os, Dhrs7c, Klhl41,
Stard7, Klf9, Gfpt2, Pdlim1, Eln, Get4, Sorbs2, Psmb7, Dgat2, Hip1r, Mrpl16, Sorbs1, Arid2, Cipc, Usp2, Tor1aip1, Urod, Mlip, Ola1, Psma5, Snx5, Rps20, Sox18, Prps1, Dlat,
Fam174a, Fundc1, Eif5, Eif4ebp1, Lsm5, Sult1a1, Ptpn11, Pacc1, Prkar2a, Gpcpd1, Chmp5, Minpp1, Sertad1, Lyve1, Rhoa, Ddc, Tmem147, Rbm8a, Cisd1, Cox14, Cavin3, Xdh, Ybx3

Down-regulated or lower (277):
Dennd2b, Ets1, Psme1, Arhgap18, Ppp1r18, Qki, Luc7l2, Sparc, Tmem222, Dnaaf9, Tcea3, Miga2, Myadm, Usf2, Vegfa, Igfbp5, Ltap1, Gypc, Nisch, Btg2, Atp5f1d, Uqcrh, Hikeshi, Penk, Tprg1l,
Cd74, Fos, Abra, Slpi, Tnni3, Ndufv2, Lrpprc, Trim63, Cavin1, Lamb1, Ccng1, LOC685548, Depp1, Acyp1, Isg20l1, Tpm1, Amfr, Ybx1, Cavin2, Kcnt1, Wbp2, Phlda1, Fth1, Hspa8, Mcrip2,
Nptxr, Lmod2, Fam162a, Kcna2, Bag6, Ndufb5, Rps11, Plxnb1, Polr2i, Map2k5, Ndufb7, Sert1, Dnajc15, Araf, Srsf11, Klf4, Nexn, Tppp3, Acta1, Chst10, Alas1, Sptbn1, Pnrc1, Notch1, Ndufs7,
Adora3, Dpp7, Asic3, Cox7a2l, Arap1, Myh9, Slc38a2, Lama4, Junb, Pkdcc, Pcsk6, Plpp7, Tbca, Acadl, Camk2n1, Mef2a, Pcbp1, Ptpa, Marcks, Raly, G0s2, Naxe, Ltbp4, Akap17a, Scp2,
Mmp15, Ndufs2, Ppa1, Rps10, Ndufb8, Ndufs6, Ier2, Dusp8, Dlc1, Prkar1a, Mybpc3, Furin, Nrep, Hprt1, Ciao2a, Nop58, Cox17, Klf6, Chpt1, Lum, Slc4a3, Psmb3, Etf1, Rps6, Tpt1,
Cybc1, Hhatl, Crat, Akt2, Brd2, Tuba1b, Nnt, Eci3, Src, Samm50, Clic5, Csde1, Mrpl42, Selenop, Hadh, Gclm, Cfl1, Cops9, Lix1l, Rangrf, C20h6orf136, Mims1, Vim, Pln, Trim35,
Tmem38a, Phldb1, Slc12a7, Serf2, Shisa5, Slc35f5, Acads, Cox5a, Grpel1, Hspa5, Nudt4, Fblim1, Tmpo, Arhgap21, Mlycd, Coq10a, Etfb, Rpl12, Shmt2, Lrrc4b, Shank3, Psmb4, LOC100910973, Eef2, Zfp36l1,
Plxnd1, Egr1, Mpc1, Rpl29, Tacr1, Gja1, Rps17, Apoo, Nme2, Armc10, Itgb1bp2, Rpl32, Hk1, Rnpep, Fhl2, Ldhb, Atf3, Prph, Itga7, Mylk3, Snapin, Cox7b, Fzd5, Cav1, Eef1b2,
Marcksl1, Ibsp, Rrad, Ldhal1, Chchd3, Myl3, Macrod1, Atp5f1a, Prp2, Lamtor1, Ugp2, Copb2, Acsl1, Habp4, Dyrk2, Ctsh, Grn, Atp5mf, Tmem82, Rps3a, Nudt3, Nipsnap1, Fech, Plec, Kmt2b,
Nfib, Tfrc, Manf, Pmvk, Decr1, Ckm, Pdk1, Pts, Bsg, Ran, Nop53, Hspe1, Col4a1, Rgs2, Smtn, Mag, Smad5, Bmal1, Zfp638, Dek, Gnb1, Pklr, Mmp2, Trim72, Ccl6,
Plcg1, Acta2, Zfp36, Bag1, Rd3l, Ehd2, Fabp4, Psmd4, Snn, Acadvl, Gstp1, Obscn, Txnip, Hrc, Vegfb, Acadm, Prdx2, Mrps5, Acat1, Map4k2, Prkd3, Rnf10, Ndufa10l1, Tagln2, Faap24,
Clpx, Serpinh1
